Set: CRCGN015_MCF10A.WT.HP_24H:J09
Species: Homo sapiens
Database: Harmonizome dataset Carcinogenome Chemical Perturbation Carcinogenicity Signatures
Description: ethinyl estradiol 11.03 um perturbation at 24 h in MCF10A.WT.HP (Carcinogenome)
Set type: small molecule perturbation
Association: gene-small molecule perturbation associations by differential expression of gene following small molecule perturbation
Measurement: gene expression by L1000 assay

Increased expression (17):
- DCUN1D4 (defective in cullin neddylation 1 domain containing 4)
- CNPY3 (canopy FGF signaling regulator 3)
- ACLY (ATP citrate lyase)
- TGFBR2 (transforming growth factor beta receptor 2)
- KIF5C (kinesin family member 5C)
- ACAA1 (acetyl-CoA acyltransferase 1)
- PHKA1 (phosphorylase kinase regulatory subunit alpha 1)
- ADRB2 (adrenoceptor beta 2)
- RAB23 (RAB23, member RAS oncogene family)
- MCUR1 (mitochondrial calcium uniporter regulator 1)
- PLSCR3 (phospholipid scramblase 3)
- SLC25A13 (solute carrier family 25 member 13)
- GIN1 (gypsy retrotransposon integrase 1)
- CHN1 (chimerin 1)
- CXCL2 (C-X-C motif chemokine ligand 2)
- NUCB2 (nucleobindin 2)
- SNCA (synuclein alpha)

Decreased expression (20):
COG7, CREG1, CANT1, TLE1, KATNIP, RBM15B, PARM1, CASP3, TENT4A, ASIC2, NPIPA6, NT5DC2, POU2F1, RERGL, SCNN1B, FNDC11, IL10RB, STXBP2, GRK3, UBFD1
